Gene list: LJP005 MCF7 24H-GDC-0980-10
Species: Homo sapiens
Database: Enrichr library LINCS L1000 Chem Pert
Set type: genes differentially expressed after treatment with a drug or compound
Resource: https://clue.io/

Up-regulated or higher (85):
ANKRD36B, ANXA4, ARMCX1, ATP9A, C2CD2, CALCOCO1, CAMLG, CCNG2, CD163, CEACAM6, CEMIP, CHI3L1, CHN1, CIRBP, DDX42, DEPTOR, DHRS3, DUSP1, EIF3F, EIF4B, ERBB3, FOXN3, FOXO4, FXR1, GCC2,
GPNMB, GULP1, GUSBP3, H1-0, H1-2, H2AC6, HBP1, HES1, HMOX1, HSD17B11, IGF1R, IGFBP7, IL1R1, KDM5B, KIZ, KLHL24, LETMD1, LXN, MGLL, MINDY1, MPPED2, MVP, MXI1, NDRG1, NINL,
NOP53, NPDC1, NSA2, NUPR1, OPTN, PCMTD2, PIK3IP1, PNRC1, POLR1D, PSD3, QPCT, RALGDS, RFX5, SELENOP, SLC35E2B, SNHG32, SOCS2, SPATA20, SPDEF, SST, ST6GALNAC2, TBC1D9, TFPI2, TNFSF10, TNS3,
TPP1, TSC22D3, TTC3, UBXN1, VPS13C, VPS51, WDR45, WIPI1, YPEL5, ZNF277

Down-regulated or lower (87):
- RPA3 (replication protein A3)
- PLN (phospholamban)
- RANBP1 (RAN binding protein 1)
- FEN1 (flap structure-specific endonuclease 1)
- CSTA (cystatin A)
- LMNB1 (lamin B1)
- SFN (stratifin)
- PYCR1 (pyrroline-5-carboxylate reductase 1)
- TMPO (thymopoietin)
- CLU (clusterin)
- RRM2 (ribonucleotide reductase regulatory subunit M2)
- TUBA4A (tubulin alpha 4a)
- CKS1B (CDC28 protein kinase regulatory subunit 1B)
- ENC1 (ectodermal-neural cortex 1)
- CD320 (CD320 molecule)
- ZWINT (ZW10 interacting kinetochore protein)
- TTN (titin)
- MYBPC1 (myosin binding protein C1)
- CALM1 (calmodulin 1)
- TYMS (thymidylate synthetase)
- MCM6 (minichromosome maintenance complex component 6)
- PPIF (peptidylprolyl isomerase F)
- HMGA2 (high mobility group AT-hook 2)
- SKP2 (S-phase kinase associated protein 2)
- CYCS (cytochrome c, somatic)
- FABP7 (fatty acid binding protein 7)
- CD58 (CD58 molecule)
- MYBL1 (MYB proto-oncogene like 1)
- PNP (purine nucleoside phosphorylase)
- TLR4 (toll like receptor 4)
- S100A2 (S100 calcium binding protein A2)
- ATAD2 (ATPase family AAA domain containing 2)
- CDC6 (cell division cycle 6)
- S100A9 (S100 calcium binding protein A9)
- G6PD (glucose-6-phosphate dehydrogenase)
- GALE (UDP-galactose-4-epimerase)
- RAD23B (RAD23 nucleotide excision repair protein B)
- KRT17 (keratin 17)
- CDK1 (cyclin dependent kinase 1)
- PGAM1 (phosphoglycerate mutase 1)
- CENPU (centromere protein U)
- TNC (tenascin C)
- CSE1L (chromosome segregation 1 like)
- DTL (denticleless E3 ubiquitin protein ligase adapter)
- OASL (2'-5'-oligoadenylate synthetase like)
- CDC42 (cell division cycle 42)
- IFI44L (interferon induced protein 44 like)
- SPP1 (secreted phosphoprotein 1)
- TUBB6 (tubulin beta 6 class V)
- MCM4 (minichromosome maintenance complex component 4)
- JPT1 (Jupiter microtubule associated homolog 1)
- SRM (spermidine synthase)
- GLIPR1 (GLI pathogenesis related 1)
- PCNA (proliferating cell nuclear antigen)
- CDK2 (cyclin dependent kinase 2)
- PDSS1 (decaprenyl diphosphate synthase subunit 1)
- ACOT7 (acyl-CoA thioesterase 7)
- MELK (maternal embryonic leucine zipper kinase)
- SLN (sarcolipin)
- TMEM47 (transmembrane protein 47)
- PBK (PDZ binding kinase)
- KPNA2 (karyopherin subunit alpha 2)
- SUV39H1 (SUV39H1 histone lysine methyltransferase)
- GINS1 (GINS complex subunit 1)
- TRIP13 (thyroid hormone receptor interactor 13)
- UCHL3 (ubiquitin C-terminal hydrolase L3)
- DKK1 (dickkopf Wnt signaling pathway inhibitor 1)
- HOPX (HOP homeobox)
- FABP5 (fatty acid binding protein 5)
- SDF2L1 (stromal cell derived factor 2 like 1)
- CCNA2 (cyclin A2)
- HAT1 (histone acetyltransferase 1)
- CDC25A (cell division cycle 25A)
- RAB5IF (RAB5 interacting factor)
- AGT (angiotensinogen)
- DNAJA1 (DnaJ heat shock protein family (Hsp40) member A1)
- HSPB8 (heat shock protein family B (small) member 8)
- TUBG1 (tubulin gamma 1)
- MCM10 (minichromosome maintenance 10 replication initiation factor)
- ENO1 (enolase 1)
- DHCR7 (7-dehydrocholesterol reductase)
- PRPF4 (pre-mRNA splicing tri-snRNP complex factor PRPF4)
- GINS2 (GINS complex subunit 2)
- CTPS1 (CTP synthase 1)
- IGFBP2 (insulin like growth factor binding protein 2)
- H2AX (H2A.X variant histone)
- PHLDA2 (pleckstrin homology like domain family A member 2)
